Organism: Homo sapiens
Source: Enrichr library Proteomics Drug Atlas 2023
Set type: proteins whose abundance changes after treatment with a compound
Resource: https://www.nature.com/articles/s41587-022-01539-0

Up-regulated or higher (147):
KDM3A SLC5A3 CRYM NFAT5 PIAS2 MRPL57 STARD5 PTP4A2 SLC2A3 TAB3 TYK2 FBXO17 CCDC9B WWOX RHOBTB3 MOSPD1 RWDD3 CDKN1A PFKFB1 PKN3 SOX4 CSNK1G3 GMCL2 ACSM3 TRIM2
TRIML2 FAM117A FRK PDCD4 DAP HSD11B2 PUM1 PPM1L DTX3L CDC25B SMAD3 VSIR MAF1 TRIM23 SIGIRR PDK2 GALM TNS2 DNASE1L1 MATR3 NDRG1 BCL6 PLOD2 RBMS1 MYO1D
MFSD8 CYP24A1 PFKFB4 ZNF600 WSB2 RASSF2 PPARD NRXN3 KDM4B ANKS6 RHOD TMEM98 PXYLP1 LYPLA2 PCSK6 ENPP5 ACSF2 MINDY2 KDM5C PIP4P2 JAK1 C2CD4C PTP4A1 SLC25A29 CCND3
SUPT4H1 PBXIP1 HSPG2 CCDC102A RCHY1 FBXL20 SLC38A2 ELF3 TYW3 HDAC7 SINHCAF APOBEC3F PSMC1 TBC1D13 STARD3 CSRNP2 ANKRD22 HMGCR FSIP2 DHRS1 PET100 MMP14 KLHL36 RNF185 ARID5B
GLRX ABHD3 DCLRE1A DHTKD1 TECPR2 BAHCC1 ORMDL1 FBXL2 MICB DCAF10 DNAH5 NTAN1 TJP3 ARL16 BCKDHB EEF1A1 ZBTB44 GFPT2 FDFT1 MRPL33 MRC2 TP53 SQLE TMEM120B TMT1A
FKBP14 ARRB1 TDRKH ZNF776 SLC1A3 PML USP46 LYRM1 PCMTD1 SLC38A9 COQ8A METTL17 TEAD2 KALRN DGLUCY TRHDE TIMP2 PPM1H RGL3 ANGPTL4 CTSH ATG12

Down-regulated or lower (146):
- CTSC (cathepsin C)
- STARD3NL (STARD3 N-terminal like)
- PMFBP1 (polyamine modulated factor 1 binding protein 1)
- CDCA3 (cell division cycle associated 3)
- KRTCAP3 (keratinocyte associated protein 3)
- MARCHF7 (membrane associated ring-CH-type finger 7)
- H1-2 (H1.2 linker histone, cluster member)
- MCRIP2 (MAPK regulated corepressor interacting protein 2)
- GNL2 (G protein nucleolar 2)
- CCDC85B (coiled-coil domain containing 85B)
- SLC25A39 (solute carrier family 25 member 39)
- UPP1 (uridine phosphorylase 1)
- HMGA2 (high mobility group AT-hook 2)
- CDPF1 (cysteine rich DPF motif domain containing 1)
- ZYX (zyxin)
- RAMAC (RNA guanine-7 methyltransferase activating subunit)
- BDP1 (BDP1 general transcription factor IIIB subunit)
- CDC42EP1 (CDC42 effector protein 1)
- MARVELD2 (MARVEL domain containing 2)
- HMGN2 (high mobility group nucleosomal binding domain 2)
- SCAF1 (SR-related CTD associated factor 1)
- ULBP1 (UL16 binding protein 1)
- GPATCH4 (G-patch domain containing 4 (gene/pseudogene))
- MIIP (migration and invasion inhibitory protein)
- BCL9 (BCL9 transcription coactivator)
- MLF1 (myeloid leukemia factor 1)
- PIF1 (PIF1 5'-to-3' DNA helicase)
- PPP1R15B (protein phosphatase 1 regulatory subunit 15B)
- DLEC1 (DLEC1 cilia and flagella associated protein)
- DENND4B (DENN domain containing 4B)
- NEK2 (NIMA related kinase 2)
- HIPK1 (homeodomain interacting protein kinase 1)
- KNOP1 (lysine rich nucleolar protein 1)
- PYGO2 (pygopus family PHD finger 2)
- TIPIN (TIMELESS interacting protein)
- AREG (amphiregulin)
- FBXO42 (F-box protein 42)
- TFAP4 (transcription factor AP-4)
- TMX2 (thioredoxin related transmembrane protein 2)
- ASB1 (ankyrin repeat and SOCS box containing 1)
- PTPRB (protein tyrosine phosphatase receptor type B)
- GRAMD2B (GRAM domain containing 2B)
- GPD1 (glycerol-3-phosphate dehydrogenase 1)
- GALNT5 (polypeptide N-acetylgalactosaminyltransferase 5)
- ELFN1 (extracellular leucine rich repeat and fibronectin type III domain containing 1)
- HMCN1 (hemicentin 1)
- ALG8 (ALG8 alpha-1,3-glucosyltransferase)
- H1-0 (H1.0 linker histone)
- RPL19 (ribosomal protein L19)
- TIGD1 (tigger transposable element derived 1)
- HMGA1 (high mobility group AT-hook 1)
- PCLO (piccolo presynaptic cytomatrix protein)
- BHLHA15 (basic helix-loop-helix family member a15)
- ARHGAP22 (Rho GTPase activating protein 22)
- ADGRG6 (adhesion G protein-coupled receptor G6)
- CDC6 (cell division cycle 6)
- PLD6 (phospholipase D family member 6)
- NOP53 (NOP53 ribosome biogenesis factor)
- MCPH1 (microcephalin 1)
- HOXB9 (homeobox B9)
- SRA1 (steroid receptor RNA activator 1)
- H1-5 (H1.5 linker histone, cluster member)
- NFE2L3 (NFE2 like bZIP transcription factor 3)
- CCDC18 (coiled-coil domain containing 18)
- SLC35F6 (solute carrier family 35 member F6)
- AURKAIP1 (aurora kinase A interacting protein 1)
- ENSA (endosulfine alpha)
- PAH (phenylalanine hydroxylase)
- NR1D2 (nuclear receptor subfamily 1 group D member 2)
- UBE2F (ubiquitin conjugating enzyme E2 F (putative))
- COPRS (coordinator of PRMT5 and differentiation stimulator)
- CDC20 (cell division cycle 20)
- SAXO6 (stabilizer of axonemal microtubules 6)
- ZNF460 (zinc finger protein 460)
- RPL18 (ribosomal protein L18)
- DSCAM (DS cell adhesion molecule)
- UBE2S (ubiquitin conjugating enzyme E2 S)
- ALDOB (aldolase, fructose-bisphosphate B)
- SDHAF4 (succinate dehydrogenase complex assembly factor 4)
- CLK1 (CDC like kinase 1)
- CKS1B (CDC28 protein kinase regulatory subunit 1B)
- RPL35 (ribosomal protein L35)
- MAP1LC3B2 (microtubule associated protein 1 light chain 3 beta 2)
- TTF1 (transcription termination factor 1)
- ZUP1 (zinc finger containing ubiquitin peptidase 1)
- ZC3H12C (zinc finger CCCH-type containing 12C)
- TACC3 (transforming acidic coiled-coil containing protein 3)
- ADCY10 (adenylate cyclase 10)
- JUN (Jun proto-oncogene, AP-1 transcription factor subunit)
- FOXD2 (forkhead box D2)
- WWC3 (WWC family member 3)
- AASS (aminoadipate-semialdehyde synthase)
- TMEM200A (transmembrane protein 200A)
- KMT5A (lysine methyltransferase 5A)
- CUL9 (cullin 9)
- H1-3 (H1.3 linker histone, cluster member)
- MDK (midkine)
- JPT2 (Jupiter microtubule associated homolog 2)
- NKAP (NFKB activating protein)
- MAX (MYC associated transcriptional regulator X)
- PROSER3 (proline and serine rich 3)
- SLC7A11 (solute carrier family 7 member 11)
- HMGN1 (high mobility group nucleosome binding domain 1)
- NAGS (N-acetylglutamate synthase)
- SNCA (synuclein alpha)
- SLC16A6 (solute carrier family 16 member 6)
- FKBP1A (FKBP prolyl isomerase 1A)
- SLC7A1 (solute carrier family 7 member 1)
- PRKRIP1 (PRKR interacting protein 1)
- H1-4 (H1.4 linker histone, cluster member)
- ALK (ALK receptor tyrosine kinase)
- DERPC (DERPC proline and glycine rich nuclear protein)
- CHAC1 (ChaC glutathione specific gamma-glutamylcyclotransferase 1)
- CELSR3 (cadherin EGF LAG seven-pass G-type receptor 3)
- NKAPD1 (NKAP domain containing 1)
- RGN (regucalcin)
- MTDH (metadherin)
- RRM2 (ribonucleotide reductase regulatory subunit M2)
- RPL13A (ribosomal protein L13a)
- ZWINT (ZW10 interacting kinetochore protein)
- SLC2A4RG (SLC2A4 regulator)
- SETD3 (SET domain containing 3, actin N3(tau)-histidine methyltransferase)
- SRSF9 (serine and arginine rich splicing factor 9)
- RSL1D1 (ribosomal L1 domain containing 1)
- DUSP7 (dual specificity phosphatase 7)
- WTAP (WT1 associated protein)
- LLPH (LLP homolog, long-term synaptic facilitation factor)
- DCHS1 (dachsous cadherin-related 1)
- PON3 (paraoxonase 3)
- METAP2 (methionyl aminopeptidase 2)
- ZSCAN26 (zinc finger and SCAN domain containing 26)
- BCL9L (BCL9 like)
- FAM76A (family with sequence similarity 76 member A)
- RPL29 (ribosomal protein L29)
- TBP (TATA-box binding protein)
- GBA2 (glucosylceramidase beta 2)
- COL6A3 (collagen type VI alpha 3 chain)
- SESN2 (sestrin 2)
- TMEM106C (transmembrane protein 106C)
- RPL6 (ribosomal protein L6)
- ODC1 (ornithine decarboxylase 1)
- FAU (FAU ubiquitin like and ribosomal protein S30 fusion)
- KMT2B (lysine methyltransferase 2B)
- STC2 (stanniocalcin 2)
- ABAT (4-aminobutyrate aminotransferase)
- LYAR (Ly1 antibody reactive)

Gene set: NDT 9513727
